CHRNB3
Homo sapiens, Harmonizome dataset LINCS L1000 CMAP CRISPR Knockout Consensus Signatures

Link: https://ncbi.nlm.nih.gov/gene/1142
Set type: gene perturbation
Association: gene-gene associations by differential expression of gene A following perturbation of gene B
Measurement: gene expression by L1000 assay

Increased expression (250):
DNAJA3, FN1, JCHAIN, CA2, FABP4, EIF5A, NPY1R, CXCL13, MICAL2, FGG, PLIN2, WDR7, HSPA1A, ADO, HOPX, TM4SF1, KRT14, SDC4, PDPK1, PLEKHM1, PPIF, HSD17B2, PLAAT3, MT1E, ETFB,
MT1G, INHBB, BRD4, FRZB, MT1H, H1-2, PRSS3, TM4SF4, PAM16, CCL19, LMO3, MT1M, TIMM17B, ID1, SOX9, CKS2, RHOD, CD40, H2BC12, MBOAT7, H2AC6, GJA1, SPINK2, LUM, GLA,
HMOX2, CRIP2, HTRA1, DYNLL1, ABCC1, SLC26A3, ELOVL5, AZGP1, GSTM3, CXCL9, TNFRSF12A, ARNT2, GLRX2, ADH1B, TGFB1, PJA1, CCND1, KRT8, TTLL12, DNAJB2, ARMCX3, MT2A, NEAT1, MGRN1, TPP1,
WTAP, ATP6V1H, SUPV3L1, ATP2A3, TXNL1, DUSP5, GSPT2, SDF4, ID3, ABCA8, TMEM165, SLC39A14, RAB20, LOXL1, FST, BST2, TAX1BP3, GTF2B, SOCS1, MT1HL1, DEPP1, MMD, PHF20, KRT7, LDOC1,
FTH1, TSC22D1, EGR2, GEM, ITGA3, CLEC3B, ANXA10, TMED5, HSPH1, HK2, EOLA1, NAMPT, MAN2A1, COL6A2, PLXND1, WDR13, PLVAP, MAOB, SLPI, MT1F, KRT17, CXCL10, TFPI, APOH, PIEZO2,
SPINK1, ZG16, ANKRD10, GPX3, MALL, SYNPO, CELF1, THBS1, TUBA4A, TSPAN15, SOD3, EOLA2, MFGE8, MNT, MRPS28, FGA, APOA1, AIMP2, ADIPOQ, SLC20A1, CUTA, NAGPA, KLF2, SNAI2, AKR7A3,
GTF2H2B, SEC24A, RCAN2, SCG5, TFF2, HINT1, FSTL1, GPR171, AREG, ICAM2, ECE1, PGRMC2, MT1X, PDE2A, SKIC2, ERGIC2, PRKAR2B, EGR1, TSPAN13, NOP14, RPA3, IRS2, PLOD2, ARPP19, EXT1,
C4BPA, PLK2, AIM2, LCP1, ATG4B, ABCC3, CIDEC, CCND2, BMP4, ZNF593, BCAP31, PHACTR2, HSPG2, KLK5, ACTN1, BIRC3, ORM1, POU2AF1, RPS27L, POLR3K, EIF5B, TMEM70, RGS4, RANGAP1, AMDHD2,
AMIGO2, ABHD3, TBL3, PYGB, PIM2, PIK3CD, FKBP1B, JMJD6, SCUBE2, ADM, PLIN1, FGB, IFI6, PIP, KYAT3, GCNT3, FOXO1, BCAS2, PRDX6, RCL1, AOC3, SEC14L1, SLC26A2, GUCY1A1, RAP1GAP2,
SH3BGRL, ACOT9, TIPARP, WSB1, CEACAM1, MINK1, RHOF, EFNA1, CTSA, SPHK1, PAGE1, RBM34, UROD, TNFRSF17, ATP8B1, LTF, VPS37B, OSBPL10, CDIPT, HSPA6, NNMT, CPTP, ZNF160, RRAS2, SGSM2

Decreased expression (250):
S100A8, IGFBP2, S100A9, TCN1, CXCL1, RPS4Y1, COPS7A, XPO7, LGR5, EMX2, CSRP2, STC1, HSPB1, SERPINF1, OSR2, WFDC2, ASRGL1, CSTA, PTN, WNT5A, SPON1, NTS, GPM6A, TUBB2A, GRIA2,
KDM5D, MAP7, MMP10, MMP12, CALB1, IFI16, AUTS2, HOXC10, HIP1, MNAT1, MEIS1, ITM2C, MUC16, SQLE, ABCG2, KCNJ15, EXOC5, TPM2, NAV3, CARMIL1, PCSK1, CTSZ, FAR2, CXCL8, S100A4,
FCER1G, FAM107A, ALDH1A2, PAK1, TFF1, LCN2, SERPINB4, TSPAN1, MPPED2, ALDH5A1, LYZ, SELENOP, MNDA, PCOLCE, HOXC6, ACTG2, CYP2B6, MYCL, RARRES1, DOK5, TMPRSS4, ITGA4, SDC2, TNNT1, S100A2,
COLEC12, HNMT, B3GNT2, DDX11, RGCC, ATP2A2, CRABP2, PLAT, ESRP1, RAB23, S100A11, HLA-DRA, MLF1, RCAN1, WT1, BBOX1, DST, MS4A3, PPM1H, MX1, UPK1B, MAP2K6, PRKCA, SPATS2L, ZIC1,
SCAMP1, OPHN1, BASP1, TRIP13, DDX3Y, SCGB2A1, TMEM176B, SSBP2, USP18, SERPINB3, SYT1, MATN2, TUSC3, PRUNE2, ADAM10, KBTBD11, ID4, AQP3, ALOX5AP, CADPS2, IFIT1, TFF3, BCLAF1, TMEM231, TCF12,
ROBO1, HCLS1, CLEC11A, CD74, TPBG, BCAT1, C1QTNF3, GPNMB, ANXA1, QPCT, FLI1, PSAT1, ZDHHC17, ASCL1, CXCL5, NEBL, GSTA4, EHD3, BLNK, CCR1, KRT13, SPRR3, CNN1, HMGCS1, EXPH5,
SLC7A11, TYROBP, CEBPA, AZIN1, IDH2, YBX3, SNCAIP, TNC, CREB3L1, SKP2, UBR5, PTPRD, RNASET2, CD99, ZNF106, CYP4B1, RTN2, IRF9, KCTD12, ALOX5, DES, STIMATE, HS3ST1, SELENBP1, UST,
AMACR, UCP2, CDH2, TRPM3, COBL, PTBP3, ALDOC, OLFM1, TFCP2, ANKRD6, R3HDM2, GNA14, RAG1, PRIM2, PAN2, RPL36AL, TPM4, ZDHHC11, TUBB3, DEFB1, GATM, OLR1, PDZK1, F13A1, GAS1,
POPDC3, B3GALNT1, SAV1, PCCA, DSCC1, LMAN1, AK1, VLDLR, FCGR2A, BHLHE41, BAMBI, GALNT11, SPART, HSPA2, PSMD5, PSD3, SPA17, GYPC, CCNG1, GALNT12, RAB31, VCAN, KIF23, ATP2C2, SLC15A2,
TWSG1, S100A12, MNS1, DAXX, PNMA8A, RAB40B, SLC35A1, ITM2A, AOC1, PTGS1, NREP, B4GALT5, ZBTB18, MAP3K5, B4GALT6, SVIL, TGFB3, PRPF4, SLC39A9, TMOD3, DAZAP2, LTBP1, TAF9B, RAD51AP1, S100P
